Organism: Homo sapiens
Source: Enrichr library L1000 Kinase and GPCR Perturbations
Set type: genes differentially expressed after knockdown, knockout, mutation or overexpression of the named gene
Resource: https://clue.io/

Up-regulated or higher (300):
ACOX3, ADAM3A, ADGB, AFDN, AGBL3, AHSA1, ALPP, ALX4, AMELX, ANGEL1, ANKMY1, ARHGAP17, ARHGAP28, ASMT, ATN1, ATP1B4, ATXN7L3B, B3GALT1, BET1L, BMAL2, BPESC1, BRINP2, BTF3P11, C19orf73, C2CD3,
C5AR2, CACNA2D1, CAPN11, CASP2, CBR1, CCDC144A, CDC14A, CDH20, CDY1, CEACAM7, CFAP44, CFAP68, CFAP69, CHD1L, CHRNB4, CHRND, CLCA3P, COL19A1, CRACDL, CRYBA2, CSRNP2, CYRIB, CZIB, DBF4B, DCAF10,
DDB1, DDR1-DT, DHRS12, DLD, DLG5, DLST, DNAAF1, DNAH9, DNAI2, DOCK6, DOK2, DOT1L, DRC9, EFNA5, ELOA2, FAM114A2, FAM13C, FAT2, FLJ11292, FN3K, FRAT1, FRAT2, FSTL4, FUT3, FZD9,
G3BP1, GAN, GCM2, GDPD5, GGA1, GJA4, GLRA3, GMFG, GNAT1, GNB1L, GNGT1, GPATCH4, GPR22, GPR63, GPX5, GRIP1, GTPBP10, H2BC21, H3C8, H4C2, HCN4, HCRTR1, HES2, HEXA-AS1, HMHB1,
HNRNPA3P1, HOXC8, HRC, HRH4, HS3ST3B1, HUWE1, HYAL4, HYDIN, IFNA16, IFNA5, IFNA6, IFT56, IFT70A, IGH, IGHMBP2, IKZF1, IKZF2, IKZF3, IMPDH2, INTS13, INTS3, IRF2BP1, ISOC1, ITGB1, JADE3,
KCNA2, KCNA5, KCNE1, KCNH6, KCNV2, KIF24, KL, KNTC1, KRTAP4-7, L3MBTL1, LCOR, LGALS9, LGR5, LIMK2, LINC00837, LOC100127886, LOC100505960, LOC100507164, LOC1720, LOC257152, LOC399904, LOC441204, LOC647070, LRRN2, LTB4R2,
MAGEC3, MAGIX, MAK, MAPK11, MBTD1, MCF2L2, MED22, MFSD6, MGC13053, MLLT1, MLNR, MORC1, MOSPD2, MRPS11, MTMR7, MUSK, MYCT1, MYF5, MYO7B, NACA2, NAG18, NAGA, NEUROG1, NPHP1, NPR3,
NPRL3, NPY2R, NRIP2, NXF2, NXPH4, OMP, OR7C1, OR7E19P, OR7E87P, OSGIN2, P2RX6, PAPOLB, PARD6B, PBOV1, PCDHGA11, PCSK1N, PDE6H, PHF3, PITX3, PLA2R1, PLCH1, POLL, POU1F1, POU4F3, PPARA,
PPFIA3, PPIAL4A, PPY2P, PRDM13, PRO2964, RAB9BP1, RAD21L1, RAP1A, RAPGEF3, RBMXL2, RFC1, RFPL1, RGS6, RIN3, RIPK1, RNF32, RPA4, RPGRIP1L, RPL10, RPL7, RTEL1, S1PR5, SCN11A, SCN1B, SETBP1,
SIK2, SKAP1, SLC12A3, SLC2A11, SLC4A10, SLC7A10, SLC7A4, SLITRK3, SMARCA1, SPACA1, SPATA1, SPICE1, SPO11, SPRY4, SRC, ST3GAL6, ST8SIA5, STAMBPL1, STK10, SUGP1, SULT1E1, SYCE1L, TAFAZZIN, TAS2R8, TAS2R9,
TBX1, TBX6, TEX12, TFIP11, THAP9, TLL1, TMEM121, TNFSF18, TNNI3K, TNRC6B, TP53I11, TPR, TRAPPC2L, TRIM23, TRIM46, TRMT44, TRPC5, TSBP1, TTYH1, TUBB1, TXK, UBXN1, USH2A, VHL, VPS39,
WDR73, WIF1, WNT3, WNT4, WWP2, ZBP1, ZBTB33, ZBTB7A, ZFP2, ZKSCAN5, ZNF133, ZNF214, ZNF343, ZNF355P, ZNF362, ZNF471, ZNF549, ZNF576, ZNF674, ZNF780B, ZNF80, ZNF81, ZNF821, ZSCAN2, ZXDB

Down-regulated or lower (300):
ABCD4, ACE2, ACIN1, ACVR1B, ADAMTS13, ADAMTS2, ADRA1A, ADRA1D, AGAP2, AKT1, ALKBH1, AMMECR1, ANTXR1, AP2M1, AP2S1, AP4S1, ARMCX5, ASB1, ATG3, ATXN7L1, B4GALT3, BACH2, BCAP29, BCKDHB, BCL9,
BICDL1, BMP8A, BORCS6, BTBD7, BTN1A1, C1QTNF3, C6orf120, CALCB, CAMK2N1, CAMKK2, CASKIN2, CBL, CCDC9, CCL24, CD28, CD58, CDK13, CDKN2A, CEACAM6, CER1, CHRNA2, CHRNB2, CHST11, CLIC4, CLPP,
CLTB, COIL, COMMD4, COX10, CPN1, CROCCP2, CRYGC, DDX43, DDX47, DICER1, E2F6, EDNRB, EGFR, EGLN1, EIF5A, ELOVL5, ELP3, ENTPD2, ENTREP3, EPHA1, EPS8L3, ERP44, EVL, EVPL, EXOC6B,
EXOSC7, EXTL3, FANCC, FASTKD3, FMO1, FOXB1, FPR1, FRS3, FUT6, GCFC2, GINS3, GJB1, GLG1, GLRX3, GMEB1, GNA12, GOLGA2P5, GPN1, GPR107, GPR137, GPR143, GRIK2, GUCA1B, H1-5, HDHD3,
HEXA, HIF1A, HIP1R, HIVEP3, HSD17B11, HSPH1, HTR5A, IGHG1, IGLV6-57, IKBKE, IL17RC, INTS15, IQSEC1, IQSEC3, IRGC, ITPRID2, JAK3, KAT8, KCNA4, KCNAB2, KCNC2, KIF18A, KIF1C, KRT18, KRT84,
KSR1, KYAT1, LAIR2, LAMA1, LAPTM4A, LCAT, LDHC, LEPROTL1, LGALS1, LIM2, LRCH4, LRP5L, LSG1, LTN1, MAFK, MAP1LC3C, MAP2K2, MARS1, MBL1P, MBL2, MCM3, MCMBP, MED13L, MGAT5, MIR622,
MOS, MR1, MSRB2, MT1X, MT2A, MTHFR, MTMR4, MYO19, NAA80, NAGLU, NASP, NECTIN1, NEUROG3, NOL4, NPTXR, NUP188, NUP37, ONECUT2, OR10C1, OSM, OXT, P2RX3, P2RY1, P2RY6, PART1,
PAXBP1, PCDHB11, PCMT1, PCNA, PCYT1A, PDE2A, PDZD7, PES1, PFN1, PGM5, PHLDA1, PHOX2A, PKD2L1, PLA1A, PLEKHM2, PLPBP, PLSCR3, PMS2P1, POLB, POLR1E, POMGNT1, PPM1B, PRAMEF11, PRDM16, PRKAB1,
PROS1, PRPF38B, PSMD2, PTPN3, PTPN9, PTPRR, RABIF, RAD51D, RBM19, RBP1, RBP3, RENBP, REXO4, RGS9, RMDN3, RNF111, RNF138, RPL19, RPL29, RPL37, RPL7A, RPLP0, RPS12, RPSA, RRP1B,
SARDH, SCN5A, SDF2L1, SERPINB9, SGCD, SIX3, SLC16A7, SLC1A1, SLC27A5, SLC38A12, SLC38A2, SLC5A5, SLC61A1, SLC6A13, SLC9A5, SLCO1B3, SMAD4, SMAD9, SMC5, SMS, SOS2, SPAG7, SPRY2, SRSF10, SRY,
SSTR5, ST7, STAB2, STAG2, STARD8, SUMO4, SVEP1, SYNGR3, SZRD1, TBXAS1, TDRD3, TEDAR, TGM4, THAP1, THOC7, TLX2, TMA16, TNFRSF21, TOR1A, TPRA1, TRBV10-2, TRIB3, TRIM5, TRIP10, TSC22D2,
TSPYL1, TUBA3D, TXNL1, TYW1, TYW2, UCN, UNC13A, UNC5C, USP19, VAMP5, VCX2, VIPR2, VSTM4, VWA7, WDR37, XPA, XPOT, ZC3H13, ZCCHC8, ZDHHC3, ZFYVE26, ZNF106, ZNF174, ZNF544, ZNRF4

Gene set: CHEK1 knockdown 96h HEPG2
